Gene set: LJP005 A375 24H-dasatinib-1.11
Species: Homo sapiens
Database: Enrichr library LINCS L1000 Chem Pert
Set type: genes differentially expressed after treatment with a drug or compound
Resource: https://clue.io/

Up-regulated or higher (69):
ABHD4 ACOX2 ADGRL2 ASS1 BCL6 BST2 C14orf132 C1R C1RL CD55 CEACAM6 CFB CFI CTSA CTSF ECM1 EPHX1 EPN2 ERBB3 FNDC3B FOSL2 GANAB GPC4 GRIA2 H2BC21
HIGD2A HLA-DMA HLA-DPA1 HLA-DPB1 HLA-DRA HPGD HTRA1 IFITM1 IFITM2 IGFBP3 IRS2 KIAA0485 LGALS3BP LIMCH1 MEIS1 METRN MKNK1 MSRB2 MUC1 MVP MXI1 NR4A2 OBSL1 ORAI3 OS9
PDZK1IP1 PRAF2 PRUNE2 RCN1 RNASE1 ROBO1 SEL1L3 SERPINB6 SLC38A10 SLC6A8 SPATA20 SPON2 SULF1 TPP1 TRIM2 TXNIP VCAN VWA5A WDR45

Down-regulated or lower (62):
- MICB (MHC class I polypeptide-related sequence B)
- PEG10 (paternally expressed 10)
- CDK1 (cyclin dependent kinase 1)
- CDC25A (cell division cycle 25A)
- VRK1 (VRK serine/threonine kinase 1)
- MELK (maternal embryonic leucine zipper kinase)
- ABHD3 (abhydrolase domain containing 3, phospholipase)
- GMNN (geminin DNA replication inhibitor)
- MYBL2 (MYB proto-oncogene like 2)
- DKK1 (dickkopf Wnt signaling pathway inhibitor 1)
- SLC38A1 (solute carrier family 38 member 1)
- TMPO (thymopoietin)
- SERPINE1 (serpin family E member 1)
- BIRC5 (baculoviral IAP repeat containing 5)
- CTNNAL1 (catenin alpha like 1)
- RPS11 (ribosomal protein S11)
- HPRT1 (hypoxanthine phosphoribosyltransferase 1)
- GTSE1 (G2 and S-phase expressed 1)
- CDKN3 (cyclin dependent kinase inhibitor 3)
- MT1E (metallothionein 1E)
- CD24 (CD24 molecule)
- CEP55 (centrosomal protein 55)
- PMAIP1 (phorbol-12-myristate-13-acetate-induced protein 1)
- MKI67 (marker of proliferation Ki-67)
- SQOR (sulfide quinone oxidoreductase)
- FABP4 (fatty acid binding protein 4)
- MMP1 (matrix metallopeptidase 1)
- FABP5 (fatty acid binding protein 5)
- HMGB2 (high mobility group box 2)
- CLGN (calmegin)
- AURKB (aurora kinase B)
- MARCKS (myristoylated alanine rich protein kinase C substrate)
- GINS2 (GINS complex subunit 2)
- DTL (denticleless E3 ubiquitin protein ligase adapter)
- CCN1 (cellular communication network factor 1)
- ANPEP (alanyl aminopeptidase, membrane)
- CKS1B (CDC28 protein kinase regulatory subunit 1B)
- CCNA2 (cyclin A2)
- TPM1 (tropomyosin 1)
- PDGFA (platelet derived growth factor subunit A)
- KIF14 (kinesin family member 14)
- CDC6 (cell division cycle 6)
- SFN (stratifin)
- MYLK (myosin light chain kinase)
- HOXC6 (homeobox C6)
- HMGA2 (high mobility group AT-hook 2)
- HELLS (helicase, lymphoid specific)
- DEPDC1 (DEP domain containing 1)
- UGCG (UDP-glucose ceramide glucosyltransferase)
- NEK2 (NIMA related kinase 2)
- CCDC86 (coiled-coil domain containing 86)
- MCM10 (minichromosome maintenance 10 replication initiation factor)
- F2RL1 (F2R like trypsin receptor 1)
- PLK1 (polo like kinase 1)
- CKS2 (CDC28 protein kinase regulatory subunit 2)
- NTRK2 (neurotrophic receptor tyrosine kinase 2)
- EZR (ezrin)
- MCUR1 (mitochondrial calcium uniporter regulator 1)
- UAP1 (UDP-N-acetylglucosamine pyrophosphorylase 1)
- MAD2L1 (mitotic arrest deficient 2 like 1)
- TUBB6 (tubulin beta 6 class V)
- POLE2 (DNA polymerase epsilon 2, accessory subunit)
